NCOA3 (DataSet_03_191)
Homo sapiens, KnockTF

Method: differential expression after knockdown or knockout of a transcription factor or cofactor; direction is not given

Most changed genes, in the source's order (500):
NCOA3, INPP5D, RB1, IGFBP3, AGR2, TARP, PCDH11X, HEY2, MSMO1, UGDH, QSOX1, MMP13, MYCN, VAV3, ST6GALNAC1, VCL, MATN2, ABHD2, ARF6, SLC22A1, ID1, ARHGEF12, ACTR3, MMP2, ABCC1,
UBE2E2, EXT1, CLDN8, IDE, SYNJ1, PRDX3, ERBB2, ADD3, SPATC1L, EAF2, RAB7A, ARPC3, PGF, LMO2, KLF5, SLC15A2, PGM3, MAP3K10, GCA, SS18, PTPRR, INPP4B, PPP2R2A, CYP19A1, SRP19,
PACSIN2, PPIP5K2, FOS, ACP3, CTNND1, AKR1C3, TSC1, TAF1, PEG3, SNX1, ADAMTS1, FN1, TRO, GHR, SORD, NCOA4, STAT3, UAP1, DDX17, KRT8, SLC20A2, CDKN1A, PAQR9, KAT7, AKAP12,
CTNNB1, ACTG2, PTK2, HEY1, H4C14, RHOH, SLC22A3, KAT2B, INHBB, NSF, TFG, DSC2, ITGAV, NCOR1, CXADR, CPD, PGM2, EIF2S3, SSBP2, NMI, IDH1, DECR1, CRY1, DSP, COL5A2,
SYTL2, TBC1D1, CREBBP, PTEN, GOLGA1, YWHAZ, ADSS2, GLUD1, USP14, SMARCC2, ATP7A, FEZ2, ELF3, C1orf116, SNAPC5, DYNLL1, ACAT1, AFF1, HMGCR, DDR1, FUCA1, LRRFIP2, SKP1, UBE2V2, MYOZ1,
DDO, MAP3K8, ALDH1A3, SDC4, HSD17B4, ABR, RASA1, IL11, SSR3, WASF3, LRBA, CROT, SUMO3, GTF2I, THOC1, PIK3R1, GATA2, PIK3CB, HELZ2, FYRD1, SMS, SNX25, STS, VPS41, CDKL5,
SMAD3, HOXC13, ST13, ETFA, SERPINB5, ACADSB, CTDSP2, PTPN9, CEBPD, TAGLN, FHL2, NPPC, HMGN3, SSB, EIF5B, SEC24A, MEIS1, ZNF318, RNF2, PTPRM, SMARCC1, NCOA1, NAT1, CBLB, CRAT,
RAB6A, RIPK1, ASAH1, GET1, SAP18, RBM6, HERC1, RANBP9, AATF, AKR1C1, ABCG1, AZGP1, GOLPH3, GCG, GDI2, CALD1, BMPR1B, HSD3B1, DYNLT3, IL1R1, WWTR1, PAEP, DDX5, AIMP1, IL13RA1,
ARID1A, CLCN3, NEFL, SUOX, GLI2, EPHB4, MLF1, PHLDB2, LRRC31, BPTF, ARCN1, COPS2, FBXO38, MRPS27, NAIP, ATP11A, HOXC9, HIPK3, STXBP1, EXTL2, XBP1, SART3, TXNIP, XPA, LASP1,
HIP1, H3C10, PRAME, DNAJC3, TLE1, ENPP5, ZNF211, ERO1A, PPARGC1A, SOD1, GSTM3, SUSD6, TMEM39A, SMAD6, RNF14, NEDD4L, NRF1, NFKBIA, C4B, PPIC, LAMC1, PDE9A, AP1B1, SREBF2, PRKD1,
GCLM, SRCAP, WDR77, TRIM24, TNRC6B, ZNF177, MALT1, CREB3L2, ITGB5, ATP2B1, TRIM68, CLU, MBTPS1, SMARCE1, SMPD1, COPS7A, HADHB, MEST, PPFIBP1, INPP5A, NUCB2, RAP1B, COL13A1, NFKB1, PMM2,
TRIP4, NSD1, MAK, MSH3, CHD8, ESD, AGL, RHOU, RCHY1, PGRMC2, SORBS3, GNB4, SMAD7, SMARCA2, MAF, HIBADH, KDM5B, IFNGR2, ZMIZ1, TCF7, RPAP3, STK39, NPAT, PYGB, KDELR2,
BTD, DNM1L, CLGN, ABI2, IL1RN, TSNAX, BAG1, KDM5D, CCNF, NRIP1, NCK1, ARF4, KDM3A, DCAF6, KLF10, SUCLG1, SERPINB10, GTF2E1, OSR2, NUDT4, MPRIP, PCSK6, PATZ1, NET1, B4GALT1,
IDH3B, EFCAB6, ATF6, NCOA7, ADK, CA12, NCOR2, PSMA1, HSPA4, CPS1, ZSCAN26, ACO1, ARL1, UGT2B17, LRRN1, CTSB, ARHGEF5, LMAN1, ATF3, RBAK, COMT, CDH3, PSMA6, RCN1, UGT2B15,
ANXA2, ADARB1, ETV1, UXT, MME, TMF1, SNRK, CRIP1, CACNB3, ZAP70, RAD50, EXT2, PSMA5, GLI3, HSD17B7, ADCYAP1, CREM, ZFX, GNAQ, TRIM36, TRIM35, MANEA, TSG101, SORT1, SERPIND1,
RCAN1, ACKR3, SELENBP1, GPR158, SEL1L, MAPK6, FAS, CNP, OGT, ATF4, FADS1, SFRP1, CYP3A4, ZNF174, SMARCD1, ADH5, NAPG, PTCH1, NONO, TRAM2, TAF6, NCKAP1L, SOD3, CIRBP, RNASEL,
PRKAA1, KCNA3, SVIL, FBXW2, IPO5, METAP2, MARS1, MCCC2, TUSC3, ACVR1, RNF4, ME2, CYP3A7, POMC, HK1, EIF2S2, ACADM, MMD, CREB3, PRKAR1A, PXN, SRA1, KAT5, RAB8A, TUBGCP3,
MID1, ZZZ3, RHOA, TMPRSS2, XRCC5, PRKACB, TRPS1, ERGIC2, ETV6, EGR3, KLF4, CYP1A2, ACTN1, MKRN1, ADAM9, GCH1, TOB1, ARL3, STAM, UQCRC2, MGMT, PTPN12, CLDN12, EXTL3, ATP1B1,
ABCC4, APPBP2, FLOT2, PLCB4, PHYH, MEF2A, PRDX1, PSPH, EXO1, NFIL3, MNAT1, DNTTIP2, MED1, CDC37, PARK7, TFPI, GRB14, UBE2V1, NCOA6, IL6, SEPTIN7, EFNB1, LOXL2, EDA, ZNF77,
PPIB, RPS6KA1, GSN, VAPA, SENP1, RELN, PPP2R1B, ST7, ELL2, LCP1, ATP6V1A, ATP2B4, CAV1, PGRMC1, AKAP13, RLN2, EIF3I, DHCR24, RELA, UBE2D3, RIPK4, XPC, KRT4, GFER, DYRK1A
